CA-90-RU33_10uM
Homo sapiens, Harmonizome dataset NIBR DRUG-seq U2OS MoA Box Gene Expression Profiles

Dose=10uM, 7-Cyclopentyl-2-((5-(4-(dimethylamino)piperidin-1-yl)pyridin-2-yl)amino)-7H-pyrrolo[2,3-d]pyrimidine-6-carbonitrile, CDK4 Inhibitors targeting CDK4 (Novartis, 44819306)

Link: https://pubchem.ncbi.nlm.nih.gov/compound/44819306
Set type: drug perturbation
Association: gene-drug perturbation associations by differential expression of gene following drug perturbation
Measurement: gene expression by RNA-seq

Increased expression (120):
PMEPA1, ITM2C, CCND2, S100A6, NOP53, BLVRB, NNMT, RPL3, RPS18, KRT17, CLU, IL18, MAGED2, SRMS, MXD4, CLPTM1L, RPS2, COX6A1, PPIB, RACK1, RPS7, SERPINE1, ANXA2, TMSB10, RPL19,
MT1E, TXNRD2, NPDC1, SELENOM, AKR1A1, IER3, RTRAF, RABAC1, CCNI, RPL11, INHBA, MRC2, RPL13A, MYL1, APEH, RPL15, MRPL13, S100A2, PDLIM4, VIM, SDC3, RPL7A, KRT18, MPG, KRTAP2-3,
BAX, CASTOR1, OCIAD2, EEF1D, RPS25, DMKN, KRT81, MVP, ECH1, IGFBP7, UROD, GRHPR, SPCS1, PCSK1N, NDUFS8, MFGE8, CRYAB, VAT1, UBXN6, EIF3G, ZNF593, SAMD4A, CCN2, CCND1, RPL37,
RPLP2, RPSA, ISG15, CSRP1, HS1BP3, RPS3, RPL35A, GLRX, MYL12B, COX4I1, TGM2, FAAP20, PSORS1C1, IFITM3, SPATA20, TRMT112, COX7C, EEF1A1, NACA, FTL, EIF3K, CCDC188, GRINA, TSTD1, ITGA3,
LTB, RPL31, GPX4, CXCL14, IGFBP5, P3H1, EXT1, HCFC1R1, VGF, CDA, KISS1, SELENON, OPTN, FRMD6, FKBP2, DIABLO, HRNR, PIK3IP1, RNF145, PHC2

Decreased expression (218):
RRM2, CENPM, BIRC5, DHRS2, CDCA3, TUBB4B, TUBA1B, TPX2, UBE2C, TK1, TACC3, MCM3, PCLAF, STMN1, MYBL2, CDC20, TOP2A, KIF2C, PTTG1, MCM7, TFDP1, DTYMK, MXD3, GINS2, MKI67,
CENPF, HNRNPD, CCNB1, PHF19, TUBB, CDCA8, MELK, SPAG5, KIF22, CSE1L, SIVA1, AURKA, AURKB, PPM1G, SKA1, FEN1, HMGB2, BUB1B, E2F1, PIF1, TUBA3C, LSM7, FOXM1, TYMS, ENO1,
SUN2, KIF20A, HIRIP3, PLK1, CDCA5, CCNB2, PIMREG, PDZD2, APOBEC3B, TROAP, POLE, SAC3D1, DNAJC8, TEDC2, HSPA1A, EIF3B, TUBA1C, HJURP, RHNO1, XRCC6, CENPX, NAP1L4, NCAPD2, HNRNPAB, FANCA,
SHCBP1, KIF18B, KIF4A, MCM6, NCAPH2, SMC4, SNRPA, PSMC3, POLA2, PSRC1, CDCA2, CALM2, ANAPC11, CDT1, CCNF, MCM5, COX8A, PRDX1, KCNJ3, CKAP2L, TRIM28, TMEM106C, CDKN3, KPNA2, CCDC167,
DLGAP5, ASF1B, CKAP5, ATP6V0B, ARHGEF39, DNAJC9, CDC25B, ANP32B, ARL6IP1, SKA3, CDCA4, JPT1, PCBP1, PGK1, UQCC2, RPS29, PKMYT1, CENPW, SMG9, TRMU, XRCC3, RANGAP1, MTHFD2, XPO1, PBK,
SMARCB1, HDGF, CENPA, TANK, KIFC1, GTF3C5, TRAIP, NUP62, TTF2, POLR3K, KNSTRN, FKBP4, TCF19, ESPL1, DNMT1, FUS, TUBG1, TIMM10, DCTPP1, LRIG1, CCNA2, FANCD2, TMPO, SPC25, SNRPG,
NEK2, LDHA, KIF23, ZWINT, STIL, CDC45, CENPN, CKS2, WDR62, STIP1, NAA38, SNRPB, NMU, RAN, TRIP13, POC1A, POTEF, ATP6V0C, COMMD4, WDR76, CDKN2C, CKS1B, MEA1, FANCI, UPP1,
PMF1-BGLAP, CNOT9, POP7, FAM111A, PMM1, SSRP1, CENPO, NOL12, SUV39H1, SCLT1, PRPF19, DHX15, BCL2L12, KPNB1, PTMA, USP39, YWHAH, ILF2, CRABP2, PHGDH, HMX2, RAD51, CBX5, MAD2L2, POLR1A,
U2AF2, HAUS8, EIF2B5, ADI1, C19orf25, SPC24, TMEM97, RBM3, PLCXD1, DYNLL1, FANCG, MANEAL, CDKN2D, SF3A1, POLR2J, HSPA1B, HUWE1, CCNE1
